# Carbidopa (monohydrate)_J82

Organism: Homo sapiens
Source: Harmonizome dataset Tahoe Therapeutics Tahoe 100M Perturbation Atlas
Set type: drug perturbation
Association: gene-drug perturbation associations by differential expression of gene following drug perturbation
Measurement: gene expression by RNA-seq

Carbidopa (monohydrate) perturbation in J82 cell line (Tahoe Therapeutics)

Increased expression (100):
SERPINE1, PLOD2, UGCG, KLF7, UBA6, DLG1, ABCA1, TRIO, ATP13A3, ELL2, FNDC3B, PHLDB2, HEG1, F3, SLC12A8, B4GALT5, HIF1A, NDRG1, PALM2AKAP2, IL1RAP, GBE1, CCBE1, ZEB2, ETS1, NAMPT,
ITCH, NPEPPS, TANC2, FLNB, AKAP12, GSK3B, MAP4K5, PDE10A, IGFBP3, PTBP3, ZFP36L1, RAI14, MMP12, TMEM165, PODXL, DCBLD2, AGFG1, TMEM41B, RNF144B, PIAS2, RBPJ, DRAM1, TFPI, OLR1, CARD16,
TRAM2, ERBIN, NUP58, VEGFC, TPD52, SETD5, SOD2, RAB6A, FN1, ANXA2, KLF9, PTPN12, RNF168, AFAP1, DENND4C, DGKD, FOSL1, NUP153, GLIS3, OSMR, GRAMD2B, AGTPBP1, UACA, YEATS2, PTPN14,
PTPRJ, MAP3K14, NGLY1, SPAG9, TGFB2, PIK3C2A, XPO1, CUL4B, RAB8B, PAG1, KMT2E, LOX, USP3, PLIN2, ADAM9, VEGFA, RICTOR, NCOA6, SEC24A, CCNL1, PRKRIP1, CTDSPL2, ZNF292, RBMS3, WDR45B

Decreased expression (100):
FTL, MT2A, GAPDH, NALF1, HSPA5, ENO1, MYH9, TMSB10, POTEF, B2M, HSP90AA1, HLA-B, ZSWIM6, TLE4, ASPH, INTS6, HNRNPA2B1, HSP90AB1, RPS6, FLNA, SLIT2, ABL2, NPM1, CALR, RPL23,
AHNAK, UBC, RPLP2, LOC112694756, ABI3BP, FTH1, RPL35A, HNRNPH1, RPL37, NEDD4L, SQSTM1, RAB7A, SET, EIF1, RPS8, DYNC1H1, HSP90B1, LDHA, TPT1, LPP, ABTB2, EEF2, RPS19, PCBP2, TEAD1,
HSPD1, ACTG1, HMGB1, HSPH1, HMGB2, RPLP1, RPL11, PRELID2, RPL12, MCL1, GOLGB1, RAD51B, EIF4A1, PTMA, PPP1R15A, DEK, CENPF, DNAJA1, EIF4G2, NASP, RPS3, YWHAE, RALY, FUS, SMC4,
PABPC1, ANKRD11, BRD2, RPL35, TUBB4B, RACK1, NAP1L1, NUCKS1, PRRC2B, RPS27A, CLIC4, HNRNPU, ADAM32, PPP1R10, IFITM3, SEMA5A, ACTN1, PRRC2C, RPL31, HNRNPC, APLP2, RPS13, SPTAN1, ATXN1, SFPQ
